Gene list: BRD-K80073743
Species: Homo sapiens
Database: Harmonizome dataset LINCS L1000 CMAP Chemical Perturbation Consensus Signatures
Set type: small molecule perturbation
Association: gene-small molecule associations by differential expression of gene following small molecule perturbation
Measurement: gene expression by L1000 assay

Increased expression (295):
IFNA21, NCR2, PROP1, IFNA7, KCNE2, POTEKP, HBB, GRIA1, GFRA4, SERPINB5, ADAM20, IFNA4, LPAR2, PIK3R5, FAM76A, MST1, HMBS, PDE4A, B4GALNT1, GPR75, IFNA10, C1orf35, SLC22A14, CPSF1, TSPO2,
TAFAZZIN, TMPRSS6, RPL13P5, SLC25A6, A4GNT, LINC00652, ODF1, SSTR4, NME1, ADAM5, WNT2B, RRM1, INPPL1, EPHB6, MMP27, INPP5D, CFD, CRB1, ASIC1, PMPCA, GPR12, ARHGEF38, KAT2A, WNT5B, PPIL2,
ZNF507, GGT1, NIT1, DCHS2, CHD2, B4GALT5, MPP3, GGTLC1, CEP250, SLC20A2, FCER2, KCNJ16, LOC155060, NAXD, PDHA2, CA1, GPR132, TKFC, CHRM2, LAD1, SNRPD3, TACR3, PRDM5, PRDM12, TSPAN32,
IPO13, KRTAP2-4, RHBDD3, HTR1B, DRC4, CYP2A6, RHPN1-AS1, GABBR2, IFNA14, IFNA17, POP1, PRDM9, NBPF10, NALF2, KCNJ10, RGS14, SIDT1, TGM4, FXYD5, E2F4, ZPBP, ZNF702P, ZCWPW1, CYP4F3, SEC14L2,
NLRP3, KCNC1, TFDP3, TRPM2, BRWD1, NFIX, TECTA, GGA3, RPL5, GPATCH4, HIP1R, ENTR1, MRC2, PTPA, PERP, SMARCA5, OR5I1, OR10H2, ATP12A, RPL38, RUNX3, MEGF6, S100A11, DEAF1, LUZP4,
ZNF816, ANKMY1, NXPH3, OPCML, PPP1R26, GPR31, MPPED1, SLC25A15, CLXN, FARP1, MN1, KYAT1, RAD54L2, CACNG2, POLR1E, TSHR, CABIN1, CCDC177, COL1A2, GDF9, ILF3, RAB15, ALDH3A1, MET, CYP2U1,
MS4A5, NOC4L, S100A4, DRD5, DIPK2B, POMZP3, ABCA4, YIPF2, FBXO41, SLITRK2, ZNRF4, ZKSCAN7, GGA2, ADAM11, AANAT, PWP2, BRINP1, IFNB1, TDRD12, FOXI1, INSL4, ANXA1, SLC5A5, PTGER1, RPE65,
CBLN1, RASL10A, TP73, SMG9, ADCY2, DNAAF1, UBOX5, CD37, NUP188, IFNA1, H2AC14, WEE1, HLCS, FAT1, WNT3, XYLT2, SLC5A7, NFIC, HOXB1, HHLA1, STARD7, ZBBX, PRAMEF12, ZNF74, CADM3-AS1,
FGR, CEP164, TSNAXIP1, IL12RB1, KCND3, TCOF1, PFKFB4, UTY, SIM2, KRT31, LYST, ACVR2B, GRM4, BRD3OS, FHIP2B, TUBB6, OR2W1, TRHR, ADAM29, TTC9, MYDGF, TBC1D22A, RNF216, NCR3, NXN,
GRP, HTR1D, DLX4, SLC25A22, MMP24, REC8, FCAR, EPHB1, SNTA1, PTK2B, CC2D1A, TRAPPC9, TSPOAP1, SORCS3, ACTG2, AZF1, TSSK1B, GSK3A, PKD1, NLRX1, BRD7, CELF1, TCP10L, MTHFR, TMEM248,
KANSL3, CXCR1, TPM1, ABCC3, LDHB, NEK11, DLG3, DRC11, KIAA0319, SPRR3, FAM90A1, TM4SF4, GRIK4, ZNF273, CPLANE1, CA9, KIR2DS4, FSHR, DEPDC5, PMFBP1, POLM, PPP2R3B, KDM5D, USP20, TRAF2,
C11orf21, RAB27A, ZNF835, GSTM2, CRYBG2, SPAG8, CD5, KRT85, RFPL2, PDZK1, CPLANE2, HEATR6, TAS2R13, ENTREP1, GJB4, MYH11, RGCC, RGL2, MAP3K19, TNNI3K

Decreased expression (193):
RPS10, RPS18, UBE2J1, SYT1, ASAP2, SV2C, IRF1, SAP30L, EBF2, FEZ2, MCUR1, TSLIG3A, RPL37A, ZNF189, ABHD6, ATP6V0A2, LY96, GOLPH3L, MMUT, VPS8, GNS, MEF2A, TXK, ITFG1, ISCU,
EDIL3, WDR33, ABCA8, DOCK4, CCL20, E2F8, SLC18A2, COX6A1, MCCC1, OPTN, CUL2, INTS12, CDKN2B, AGAP1, P2RX4, HIVEP1, IL21R, ZNF175, SELE, RGL1, NIN, PNRC1, MOAP1, PGM3, CHN1,
TMEM59, NHS, FLRT2, TDG, RBM34, PSMB10, ATG101, RPL32, KIF23, PAPSS2, MINDY3, AASS, RIC8B, ICAM1, COX7A2, ADRA2A, WDR7, NAALAD2, PTPRS, SMC5, NAT8B, IDS, MAP3K13, MANEA, DDAH2,
GRAP, GPC4, EMP2, SLC33A1, ATF7IP2, SORT1, GIPC2, RND1, LIN37, UBE3B, DDC, TRIM37, CLCN5, ACE2, BPHL, TMEM140, TNFAIP6, CLINT1, CFDP1, BDH2, FARS2, CLN5, DEPP1, FASTKD5, PSME2,
ARID4B, SMIM7, NAT1, DYNLT3, TBX10, WDR45B, TAC1, CAMTA1, ACOX1, COPG1, MYCT1, SLC9D1, ARPP21, PPIP5K1, LGALS2, PSMB9, MYO1D, HLA-E, ARHGEF3, MAG, ATF2, SLC26A2, BRAF, IGF2R, KDM3A,
RNF5, BTN3A1, IL18R1, F11R, BNIP1, ALDH7A1, VCAM1, BAG5, GLT8D1, MTCH1, RIT1, POLH, BCL10, ATXN3, LEMD3, LAPTM4A, QTMAN, TAF11, NR4A1, HOXA5, STX18, TNFSF4, TIAM1, RIPK1, TBC1D4,
PPIA, FBXO28, IL6ST, PSME1, CXCL13, ABRAXAS2, WDR48, NCAPG, ANAPC5, RNF34, SNRNP27, RRAGC, FICD, WIPI1, ZNF345, TNFAIP3, MEOX1, DHRS7, B4GALT4, IL33R, SERTAD3, ARMC8, DNAJC28, SNX11, RRAGD,
COX7A2L, NDUFA1, RDH14, DBH, MCTP1, PHOX2B, ZMYM5, TTC1, PDZD8, RNF139, HAS1, NVL, MARCHF2, SLC25A3, RAPGEF5, RNF130, USP6NL, MAFF
